Organism: Homo sapiens
Source: Enrichr library LINCS L1000 Chem Pert Consensus Sigs
Set type: genes differentially expressed after treatment with a drug or compound
Resource: https://maayanlab.cloud/sigcom-lincs/#/Download

Up-regulated or higher (246):
ACAA2, ADGRF5, ADGRL2, ADH1A, ADH1C, ADM, AKR7A3, AKT3, ALOX5AP, AMZ2, ARG1, ARHGDIB, ARMCX2, ASCL1, ATP2A3, ATP2C2, ATP8B1, AUTS2, B4GALT5, BBOX1, BCL11A, BHMT, BHMT2, BIRC5, BLNK,
BPI, BTG3, C5, C6, CA12, CA2, CADPS2, CANX, CAP1, CCNG1, CD200, CD300A, CD36, CD84, CDC7, CEACAM1, CEACAM8, CFHR2, CHPT1, CILP, CITED2, CKS1B, CLDN10, COLEC11, CP,
CPA3, CRABP1, CRK, CSRP2, CST7, CTSG, CTSS, CXCL10, CXCL12, CXCL13, CXCL9, CYP26A1, CYP2A6, CYP2J2, CYP3A4, CYP4F3, DCAF10, DDAH1, DEFA4, DNASE1L3, EGLN3, ELANE, ENPEP, F9, FABP4,
FAM234B, FAR2, FBXO9, FGA, FGB, FLT1, FMO1, FMO2, FMO3, FTO, FZD6, G0S2, GALNT3, GATM, GBP1, GFRA1, GID8, GINS2, GJA1, GNAS, GPR171, GPR65, GPX3, GREM1, GSTA1,
GUCY1A1, HAL, HILPDA, HMGCS2, HOXA5, HP, HPGD, HPX, HSD17B11, HSD17B2, HSPD1, ICAM1, IDO1, IGF1, IKZF1, IL33R, INAVA, INSR, ISOC1, ITGA4, ITGAE, KCNJ16, KCNJ8, KIF20A, KIT,
KLF9, KRT1, KRT2, KRT23, LAMP5, LCP2, LIN28A, MAMLD1, MAP7, MAPK10, MAPK13, MCM3, MCM6, MGAM, MMP9, MPO, MS4A3, MXRA7, MYB, MYCBP, MYCL, MYL12B, NDUFB6, NHERF1, NOP16,
NPTX2, NTS, ORM1, OTULINL, P2RX5, PBX1, PCK1, PDHX, PDZD2, PDZK1, PHACTR2, PLAGL1, PLIN2, PLVAP, PNMA2, POSTN, PRG2, PRIM1, PRKX, PROM1, PRSS23, PRTN3, PTGER2, PTGIS, PTH2R,
PYCARD, RAB21, RARRES2, RGS1, RGS5, RHOBTB3, RIDA, RNASE3, RNASE6, RNF138, RNF167, RPA3, RPIA, RRAGD, RRM1, S100A12, SAMSN1, SCAF11, SCAND1, SCGB2A2, SCNN1A, SELENOP, SERPINA1, SKAP2, SKP2,
SLC17A3, SLC25A24, SLC27A2, SLC35A3, SLC6A3, SNRPA1, SNX7, SORL1, SPINK1, STK10, STK26, SULF1, TARP, TASOR2, TCN1, TDG, TES, THBD, THY1, TIMM9, TLR4, TMEM14A, TMEM47, TMT1A, TOX,
TPBG, TSPAN12, TSPAN13, TSPAN3, TYRP1, UBE2C, UBE2D3, UGT2B15, UGT2B28, VCAM1, VNN1, XYLT1, YIPF6, YTHDF1, ZKSCAN1, ZNF160, ZNF264, ZNF395, ZNF652, ZNF665, ZNF91

Down-regulated or lower (247):
ABCC3, ADAMTS1, ADO, AHNAK2, ALDOA, AMDHD2, ANXA1, APLP2, APOD, AQP3, AREG, ARG2, ARHGEF10, ARHGEF3, ASB9, ATF3, ATP1A2, ATP2A1, ATP6V0E2, ATP6V1B2, AVPI1, AXL, BAG2, BCAT1, BHLHE41,
BTG2, C3, CAPG, CCDC92, CCL20, CCNB2, CD55, CDC25B, CDK19, CDKN1C, CFD, CHI3L2, CKM, CLU, COBLL1, COL14A1, COL16A1, COL6A1, COL7A1, COL9A3, COLEC12, CSGALNACT1, CSRP1, CTH, CTSZ,
CXCL5, CYP1B1, DCLK1, DDIT4, DES, DKK1, DMBT1, DNAJB1, DNAJC6, DNM1, DOCK4, DRAM1, DST, DUSP5, DYNC1H1, EFEMP1, EFNA1, EGR2, EMP1, EMP3, ENO2, ETV5, FADS1, FBLN1, FLNA,
FN1, FOXD1, FTH1, GALNT10, GDF15, GLA, GPC1, GPRC5A, GREB1, GRIA2, GSDME, HLA-DMA, HMG20B, HMOX1, HSPA1A, HSPA6, HSPBAP1, ID1, ID3, IDH1, IFI30, IFI6, IGF2BP3, IGFBP5, IGFBP6,
IRS1, ISG15, ITGA6, JPT1, JUND, KCNN4, KLHL41, KLK2, KRT14, KRT15, KRT17, KRT81, L1CAM, LAMB3, LDB3, LEF1, LGALS1, LGR5, LIMCH1, LTBP3, MAGEA1, MAGEB2, MALL, MAOA, MFSD1,
MKNK1, MMD, MMP7, MOXD1, MRPS16, MSX1, MT1E, MT1G, MT1H, MT1HL1, MT1X, MT2A, MUC5B, MX1, MYBPC1, MYH2, MYL2, MYOT, MYRF, NDP, NDUFB7, NEDD9, NEFH, NFKB2, NRN1,
NT5E, OAZ1, ORC1, OSR2, PALLD, PARP12, PARP2, PCDH9, PCGF2, PCSK5, PDGFRL, PFKM, PFKP, PGD, PIEZO1, PKM, PLA2G15, PLA2G2A, PLA2G4A, PLAU, PLCB1, PMEPA1, PMP2, PMP22, PPL,
PRKCA, PRRG1, PSAP, PSAT1, PSMD2, PSMD3, PTGES, PTPN6, PYGM, QPCT, RAD23B, RBM5, REEP1, RELB, RGS2, RPS4Y1, RTN1, RYR1, S100A6, SCD, SCG2, SEMA3B, SERINC5, SERPINB2, SERPINB6,
SFN, SFRP1, SFRP4, SHOX2, SHTN1, SIN3B, SLC11A2, SLC6A14, SLC7A1, SLCO3A1, SLN, SMOX, SMYD3, SOAT1, SOX4, SOX9, SPOCK1, SPRR1B, STMN4, SYNGR3, TALDO1, TBCB, TCIM, TFPI, TGFBI,
TIMM22, TIMP1, TKT, TKTL1, TM4SF1, TMC5, TMED3, TNC, TNFRSF12A, TNNC2, TPD52L2, TPM3, TRIM2, TRIM29, TSC22D1, TSPAN8, TUBA4A, TXNIP, UBA1, USP6NL, WNT5A, ZNF318

Set: SA-1459167
